Gene list: CD276
Organism: Homo sapiens
Source: Harmonizome dataset CM4AI KOLF21J CRISPRi Gene Perturbation Atlas
Set type: gene perturbation
Association: gene-gene perturbation associations by differential expression of gene A following perturbation of gene B
Measurement: gene expression by RNA-seq
CD276 molecule. The protein encoded by this gene belongs to the immunoglobulin superfamily, and thought to participate in the regulation of T-cell-mediated immune response. Studies show that while the transcript of this gene is ubiquitously expressed in normal tissues and solid tumors, the protein is preferentially expressed only in tumor tissues. Additionally, it was observed that the 3' UTR of this transcript contains a target site for miR29 microRNA, and there is an inverse correlation between the expression of this protein and miR29 levels, suggesting regulation of expression of this gene product by miR29. Alternatively spliced transcript variants encoding different isoforms have been found for this gene. [provided by RefSeq, Sep 2011] (NCBI Entrez Gene Database, 80381)

Increased expression (191):
LBX2, SLC6A19, SELPLG, CHRNE, RSPH6A, PRICKLE4, PPBP, NANOS2, TMEM176B, TMPRSS11A, PSMA6, SLC35D3, SECTM1, RS1, GRXCR1, SLC22A14, P2RY6, NTRK1, TSSK4, GFRA4, TM4SF20, TRPV6, SFTPB, ABCG5, CACNG1,
OR2AJ1, KCNE1, OCSTAMP, COPZ2, ALPK2, KCNMB1, SIRPB1, OR2AG2, FFAR4, FOXR1, BMP8B, LYVE1, BATF, ASB17, NKX2-4, PCDHB10, ZSWIM2, RCVRN, HTRA4, TCERG1L, KRT86, TAF9B, ADRB1, PROZ, ASB5,
TRPC7, FAM240B, RAMACL, SMIM45, H3-7, TMEM270, H3-4, CFAP206, CCN5, GASK1B, BDKRB2, TTR, PIWIL3, FAM186A, CREB3L3, TBX3, MYH13, CXCL11, C10orf67, SCN10A, CDK5R2, CCR8, GC, MYL10, LY6K,
SAMD9L, ABCA8, TAS1R1, RBM4B, SASH3, LOC124901449, GOLGA8T, LCN1, LCN8, CXCR6, AQP2, ADGRA1, TNR, POF1B, CDC20B, CT55, NOG, PALMD, TBPL2, ERMN, GABRD, ONECUT3, ZNF471, PDCD1, CAMK2A,
HKDC1, C16orf78, BTG4, ERVV-2, GFY, C1orf105, LDLRAD2, CYP2D6, GCNT3, UBXN10, FCRLB, SPEF1, TEX12, PATE4, P2RX1, FIBIN, MAB21L1, HUS1B, CPA4, IL12A, ECM1, MAPK11, CHRNB3, CHAT, TMEM184A,
CD84, CIB4, HMX3, MMP13, FAM181B, SLC22A9, SLC22A7, GPAT2, RNASE6, RERGL, MC5R, VTCN1, PRDM13, PXT1, GREM1, HMX1, SUN3, NCCRP1, WDR41, PITPNM1, NSDHL, SNX2, EXOSC3, PAK1IP1, EBLN2,
IRF2, ZNF704, SELENOH, SBF1, UTP18, SAMHD1, MT2A, NTHL1, RAB32, CHRNB1, AVPR1A, ULBP3, TBCA, COQ3, ESD, BABAM2, GLIPR1L1, SDC3, RYR3, SEM1, H2BC17, TPGS2, GPRC5C, PNPLA6, UNC119,
ANKS3, LMO4, SIPA1, ARL5A, ZNF630, YBX1, PFKFB3, ZNF267, GON4L, CLIC1, FBXW10B, MDH1B, MRPS30, CD2BP2, VKORC1, KLHL34

Decreased expression (101):
- PNMA8C (PNMA family member 8C)
- BIRC3 (baculoviral IAP repeat containing 3)
- F7 (coagulation factor VII)
- ZNF324B (zinc finger protein 324B)
- TMEM121 (transmembrane protein 121)
- MUC20 (mucin 20, cell surface associated)
- TRPC5OS (TRPC5 opposite strand)
- CAPS (calcyphosine)
- TMC2 (transmembrane channel like 2)
- DGKG (diacylglycerol kinase gamma)
- GALNT9 (polypeptide N-acetylgalactosaminyltransferase 9)
- PRAM1 (PML-RARA regulated adaptor molecule 1)
- CC2D2B (coiled-coil and C2 domain containing 2B)
- KMT2C (lysine methyltransferase 2C)
- C6orf58 (chromosome 6 open reading frame 58)
- CPHXL (cytoplasmic polyadenylated homeobox like)
- H2BC14 (H2B clustered histone 14)
- SLC2A7 (solute carrier family 2 member 7)
- LMNTD2 (lamin tail domain containing 2)
- ARMCX5-GPRASP2 (ARMCX5-GPRASP2 readthrough)
- C4orf50 (chromosome 4 open reading frame 50)
- DLK2 (delta like non-canonical Notch ligand 2)
- PNPLA8 (patatin like domain 8, phospholipase A2)
- MICAL2 (microtubule associated monooxygenase, calponin and LIM domain containing 2)
- LOX (lysyl oxidase)
- SCG2 (secretogranin II)
- KANK3 (KN motif and ankyrin repeat domains 3)
- SLC7A9 (solute carrier family 7 member 9)
- GOLGA6A (golgin A6 family member A)
- KRT222 (keratin 222)
- ADAP2 (ArfGAP with dual PH domains 2)
- DND1 (DND microRNA-mediated repression inhibitor 1)
- GABRR2 (gamma-aminobutyric acid type A receptor subunit rho2)
- IRGM (immunity related GTPase M)
- KISS1 (KiSS-1 metastasis suppressor)
- CCDC183 (coiled-coil domain containing 183)
- LCT (lactase)
- HSPA1L (heat shock protein family A (Hsp70) member 1 like)
- ATRX (ATRX chromatin remodeler)
- HIPK3 (homeodomain interacting protein kinase 3)
- IL4I1 (interleukin 4 induced 1)
- CDH26 (cadherin 26)
- COL6A1 (collagen type VI alpha 1 chain)
- IKZF5 (IKAROS family zinc finger 5)
- ZNF135 (zinc finger protein 135)
- MICALL2 (MICAL like 2)
- FHOD1 (formin homology 2 domain containing 1)
- SPMIP9 (sperm microtubule inner protein 9)
- LAMA4 (laminin subunit alpha 4)
- TMEM209 (transmembrane protein 209)
- MRFAP1L2 (Morf4 family associated protein 1 like 2)
- CUL4B (cullin 4B)
- ESRP2 (epithelial splicing regulatory protein 2)
- GRHL3 (grainyhead like transcription factor 3)
- ACP5 (acid phosphatase 5, tartrate resistant)
- TBC1D9 (TBC1 domain family member 9)
- SLC13A3 (solute carrier family 13 member 3)
- PPP3CA (protein phosphatase 3 catalytic subunit alpha)
- CD276 (CD276 molecule)
- IDE (insulin degrading enzyme)
- EFCAB14 (EF-hand calcium binding domain 14)
- C4orf33 (chromosome 4 open reading frame 33)
- ATP6V1C1 (ATPase H+ transporting V1 subunit C1)
- CHD1 (chromodomain helicase DNA binding protein 1)
- SEMA4G (semaphorin 4G)
- CENPL (centromere protein L)
- SAXO5 (stabilizer of axonemal microtubules 5)
- RAB3D (RAB3D, member RAS oncogene family)
- SLC12A1 (solute carrier family 12 member 1)
- ZNF540 (zinc finger protein 540)
- ZNF573 (zinc finger protein 573)
- MRPL58 (mitochondrial ribosomal protein L58)
- HAP1 (huntingtin associated protein 1)
- CORO2A (coronin 2A)
- GALNT17 (polypeptide N-acetylgalactosaminyltransferase 17)
- SH3YL1 (SH3 and SYLF domain containing 1)
- PCDHA1 (protocadherin alpha 1)
- SLC2A9 (solute carrier family 2 member 9)
- CDKL3 (cyclin dependent kinase like 3)
- TUT7 (terminal uridylyl transferase 7)
- RTKN2 (rhotekin 2)
- USH2A (usherin)
- AFAP1L2 (actin filament associated protein 1 like 2)
- ZNF462 (zinc finger protein 462)
- THAP2 (THAP domain containing 2)
- SRRM3 (serine/arginine repetitive matrix 3)
- ANTXR1 (ANTXR cell adhesion molecule 1)
- NALF2 (NALCN channel auxiliary factor 2)
- PRKAG1 (protein kinase AMP-activated non-catalytic subunit gamma 1)
- DOC2A (double C2 domain alpha)
- CDH13 (cadherin 13)
- NDC1 (NDC1 transmembrane nucleoporin)
- CHCHD6 (coiled-coil-helix-coiled-coil-helix domain containing 6)
- SLC4A2 (solute carrier family 4 member 2)
- MAP2K4 (mitogen-activated protein kinase kinase 4)
- ACP1 (acid phosphatase 1)
- ALDH4A1 (aldehyde dehydrogenase 4 family member A1)
- MTCP1 (mature T cell proliferation 1)
- DLG5 (discs large MAGUK scaffold protein 5)
- RTL4 (retrotransposon Gag like 4)
- DNAAF8 (dynein axonemal assembly factor 8)
